Set: CPC007 A549 6H-t5323840-10.0
Species: Homo sapiens
Database: Enrichr library LINCS L1000 Chem Pert
Set type: genes differentially expressed after treatment with a drug or compound
Resource: https://clue.io/

Up-regulated or higher (143):
HCFC2 DLGAP4 NPRL3 AP2S1 ADCYAP1 FRY XK AAGAB SMYD3 NUDT7 LOXL1 CA14 CLU AURKB CFH HIGD1B JPT2 CYP2C9 HSPA1L ANKRD10 DDX52 HEMK1 LAP3 BBS4 TBC1D1
APBB1 IFNGR1 FERRY3 DHRS12 TLCD3A COPZ2 MAP4K5 ARHGAP28 PTK2B DPM2 HAUS5 AMDHD2 IGHM CSF2RA CD44 TFPI CDH4 EDRF1 C5 KCNJ1 TNFRSF25 NUSAP1 GPR22 B9D2 ZNF91
CCND2 CCNC PAX4 BATF PRDX2 TRIM13 AK2 DDB1 CCHCR1 HNF4G GPR107 ZNF862 TSPOAP1 PTGES OGT ARHGEF3 FPGS ATP2B1 MPC2 CA4 BIRC2 EDNRA SLC5A6 BTBD2 MIA2
CLDN7 HIRA GLP2R CACNG5 ITPR1 CD22 MMP1 APC PNOC CHMP1B CACNG4 COPS3 HACD3 GNAI3 HSD17B11 ARHGEF16 ECH1 HNF4A BCLAF1 GPC1 ARHGAP19 C2CD5 NRF1 ENSA VWA7
ABCD3 REEP5 COL1A1 ATRX RAD50 GTF2H3 CEP72 C1orf54 CPD FBXL12 CPLX2 ADAP2 EDA IRS4 PWP1 MAPKBP1 NOTCH1 ANKRA2 PROS1 CEP76 APOO NOS3 ITGA2B UTP14A CARMIL1
BAZ2A AKR1B1 CHML SORBS3 CEP68 DIMT1 CYP51A1 REG1CP GABRA6 NPC1 FBXO24 ATP2C1 CAPN10 KDM3A PEX1 HOMER2 CBFA2T2 CHD8

Down-regulated or lower (106):
- GABRA2 (gamma-aminobutyric acid type A receptor subunit alpha2)
- KRT84 (keratin 84)
- ICAM1 (intercellular adhesion molecule 1)
- GGTLC2 (gamma-glutamyltransferase light chain 2)
- HAND2 (heart and neural crest derivatives expressed 2)
- RECK (reversion inducing cysteine rich protein with kazal motifs)
- DDB2 (damage specific DNA binding protein 2)
- AP1S2 (adaptor related protein complex 1 subunit sigma 2)
- DNAJB12 (DnaJ heat shock protein family (Hsp40) member B12)
- EFHC1 (EF-hand domain containing 1)
- AOX1 (aldehyde oxidase 1)
- CCDC144A (coiled-coil domain containing 144A)
- ITGB3BP (integrin subunit beta 3 binding protein)
- KLHDC8A (kelch domain containing 8A)
- JMJD7 (jumonji domain containing 7)
- GLRX (glutaredoxin)
- NRAS (NRAS proto-oncogene, GTPase)
- CCN2 (cellular communication network factor 2)
- ZNF10 (zinc finger protein 10)
- EPHB1 (EPH receptor B1)
- NUS1P3 (NUS1 pseudogene 3)
- AMBN (ameloblastin)
- RASL10A (RAS like family 10 member A)
- CTSE (cathepsin E)
- ICAM3 (intercellular adhesion molecule 3)
- GCNT3 (glucosaminyl (N-acetyl) transferase 3, mucin type)
- TP53BP1 (tumor protein p53 binding protein 1)
- ADCY2 (adenylate cyclase 2)
- ANKRD34C (ankyrin repeat domain 34C)
- MTCL1 (microtubule crosslinking factor 1)
- ARHGAP32 (Rho GTPase activating protein 32)
- CLEC1B (C-type lectin domain family 1 member B)
- FAM174B (family with sequence similarity 174 member B)
- TMCO1 (transmembrane and coiled-coil domains 1)
- PPAT (phosphoribosyl pyrophosphate amidotransferase)
- C2 (complement C2)
- ABCG1 (ATP binding cassette subfamily G member 1)
- B4GALT7 (beta-1,4-galactosyltransferase 7)
- FUBP1 (far upstream element binding protein 1)
- CDC27 (cell division cycle 27)
- AFDN-DT (AFDN divergent transcript)
- CLUL1 (clusterin like 1)
- GCAT (glycine C-acetyltransferase)
- AOAH (acyloxyacyl hydrolase)
- TGM2 (transglutaminase 2)
- TIMM10B (translocase of inner mitochondrial membrane 10B)
- PGM1 (phosphoglucomutase 1)
- ATP8B2 (ATPase phospholipid transporting 8B2)
- CACNA1I (calcium voltage-gated channel subunit alpha1 I)
- ACOT7 (acyl-CoA thioesterase 7)
- DNAH9 (dynein axonemal heavy chain 9)
- EIF5A (eukaryotic translation initiation factor 5A)
- ARL3 (ARF like GTPase 3)
- AGGF1 (angiogenic factor with G-patch and FHA domains 1)
- IPO9 (importin 9)
- DPH2 (diphthamide biosynthesis 2)
- BNIP3L (BCL2 interacting protein 3 like)
- DUSP7 (dual specificity phosphatase 7)
- GNRHR (gonadotropin releasing hormone receptor)
- DNAH3 (dynein axonemal heavy chain 3)
- FOXG1 (forkhead box G1)
- TAT (tyrosine aminotransferase)
- NPAS2 (neuronal PAS domain protein 2)
- ARNT (aryl hydrocarbon receptor nuclear translocator)
- ALDOA (aldolase, fructose-bisphosphate A)
- LPGAT1 (lysophosphatidylglycerol acyltransferase 1)
- ADAMTS7 (ADAM metallopeptidase with thrombospondin type 1 motif 7)
- ADM (adrenomedullin)
- CDKN1C (cyclin dependent kinase inhibitor 1C)
- TMEM97 (transmembrane protein 97)
- EPS8L1 (EPS8 signaling adaptor L1)
- TMEM109 (transmembrane protein 109)
- BLNK (B cell linker)
- TRIO (trio Rho guanine nucleotide exchange factor)
- WASHC4 (WASH complex subunit 4)
- FAM135A (family with sequence similarity 135 member A)
- HESX1 (HESX homeobox 1)
- AP3S2 (adaptor related protein complex 3 subunit sigma 2)
- HLA-DRA (major histocompatibility complex, class II, DR alpha)
- ADCK2 (aarF domain containing kinase 2)
- TIMCC (TIM double twin CX3C motif chaperone)
- GPR135 (G protein-coupled receptor 135)
- RXYLT1 (ribitol xylosyltransferase 1)
- TEAD3 (TEA domain transcription factor 3)
- ARHGAP33 (Rho GTPase activating protein 33)
- BMAL1 (basic helix-loop-helix ARNT like 1)
- HROB (homologous recombination factor with OB-fold)
- CLEC7A (C-type lectin domain containing 7A)
- BLOC1S1 (biogenesis of lysosomal organelles complex 1 subunit 1)
- HBB (hemoglobin subunit beta)
- PIGH (phosphatidylinositol glycan anchor biosynthesis class H)
- BLVRA (biliverdin reductase A)
- FERMT2 (FERM domain containing kindlin 2)
- AURKA (aurora kinase A)
- COL2A1 (collagen type II alpha 1 chain)
- MAPKAPK2 (MAPK activated protein kinase 2)
- C3 (complement C3)
- BCL6 (BCL6 transcription repressor)
- PGM5 (phosphoglucomutase 5)
- CALU (calumenin)
- XBP1 (X-box binding protein 1)
- CALM1 (calmodulin 1)
- GTF2E2 (general transcription factor IIE subunit 2)
- LYRM1 (LYR motif containing 1)
- FOXO1 (forkhead box O1)
- ASPH (aspartate beta-hydroxylase)
